Bazedoxifene GSE35428 mcf7:335
Homo sapiens, Enrichr library MCF7 Perturbations from GEO

Study: GSE35428
Set type: genes differentially expressed in MCF7 cells after a perturbation
Resource: http://www.ncbi.nlm.nih.gov/geo/

Up-regulated or higher (165):
ACBD4, ADGRG1, ALDOC, ANO9, ANXA9, AQP11, ARHGEF28, ARRDC4, ASAP3, ASB9, ATAD3B, ATG4A, BASP1, BCAR3, BRAT1, C14orf132, CCDC107, CCDC146, CCDC183, CCDC83, CELSR2, CEP19, CFL2, CGN, CHPT1,
CHST14, CLUHP3, CNFN, COPG1, CSRP2, DLX3, DNAJB2, DNASE1L2, DOLK, ECI1, ELAPOR1, EMILIN3, ENGASE, EPHX2, FAAH2, FAM174A, FKBP4, FUT8, GADD45B, GCLM, GLCE, GNE, GPAM, GRB14, HEATR3,
HEATR5A, HECTD3, HINT3, HPDL, HYKK, ID2, ID2B, IFI27, IFI27L2, IFI6, IFIH1, IFIT1, IFT25, KCNJ2, KCNK6, LAMP1, LEO1, LIN7B, LITATS1, LOC100288617, LOC100289109, LOC100289641, LOC100505490, LOC100506295, LOC100506922,
LOC100510542, LOC153811, LRP11, LRRC57, LRRC8E, LYN, MAFB, MB, MNMIP1, MOCS3, MT-CO1, NCEH1, NEURL4, NHERF1, NKAIN1, NUDT18, OSTF1, P2RY2, PAIP2B, PAQR5, PCDH10, PDP2, PHLDA1, PIP4P2, PKIA,
PLEKHH1, PLEKHM3, PNPLA6, POLR2J3, PREX1, PRKCD, PRPS1, PSMD3, QSOX1, RAPGEFL1, RBL2, RDX, REEP6, RELL2, RET, RHOD, RNFT1, RTN4RL1, SCNN1A, SDC4, SGPP2, SKIC2, SLC25A20, SLC27A4, SLC38A6,
SLFN5, SLITRK6, SMG1P5, SOCS2, SOWAHC, SOX2, SPA17, SPANXA1, STARD5, STEEP1, SULT2B1, SYDE2, TARP, TBC1D2, TCEA3, TCHH, TCIRG1, TEP1, TGIF2, TNFRSF1A, TRAF3IP2, TRGC2, TRPM4, TTN-AS1, TXNIP,
ULBP2, ULK1, VAMP4, VHL, WIPI1, WWC1, ZBED5-AS1, ZBTB25, ZBTB6, ZNF155, ZNF213, ZNF225, ZNF329, ZNF35, ZSWIM5

Down-regulated or lower (435):
ABCA12, ACACB, ADM, ADORA2A, AGO3, AGR2, AHRR, ALDH1A3, ALDH3B2, AMFR, ANLN, ANXA1, AOPEP, AP1S2, APOBEC3B, ARHGEF19, ARL17B, ASF1B, ATAD2, ATP13A3, AURKB, AVPI1, BAK1, BARD1, BEND3,
BIRC5, BLM, BLNK, BMF, BMP5, BOD1, BRCA1, BRCA2, BRIP1, BTG3, BUB1B, C12orf60, C1orf226, C4orf46, C5orf34, C6orf141, C9orf40, CA2, CAMK1D, CAMK2N1, CAP2, CAV1, CAV2, CBFA2T3, CCDC170,
CCN5, CCNA2, CCND1, CCNE2, CD44, CD47, CDC20, CDC25A, CDC45, CDC6, CDC7, CDCA3, CDCA4, CDCA5, CDCA7, CDCA8, CDK1, CDKN2B, CDKN3, CDT1, CENPH, CENPK, CENPM, CENPN, CENPO,
CENPQ, CENPU, CENPW, CEP55, CFAP206, CFAP263, CHEK1, CKS1B, CLIP4, COL21A1, CPE, CRIM1, CRISP3, CSTA, CTHRC1, CTNNAL1, CXCL12, CYP27B1, CYTOR, DDIAS, DDX11, DDX19B, DHFR, DHRS2, DHRS3,
DKFZP586I1420, DLGAP5, DNA2, DNAJC12, DONSON, DSCAM, DSCC1, DSN1, DTL, DUT, E2F6, E2F7, E2F8, EFNA5, EGR1, EIF3C, ELOVL2, ELP2, EMC3-AS1, ENO1-AS1, EPR1, EPS15L1, ERCC6L, ERP27, ESPL1,
EXO1, EXOSC8, EZH2, F3, FAM13A-AS1, FANCG, FANCI, FAT1, FBXO5, FEN1, FHL1, FIGNL1, FILIP1L, FIRRM, FLNA, FOS, FOXM1, GABBR2, GABRP, GAS2L3, GBP2, GBP3, GCHFR, GEM, GFRA1,
GGH, GINS1, GINS2, GINS3, GMNN, GNAS-AS1, GPAT3, GPR137C, GPR158, GPR68, GPR87, GPRC5A, GREB1, GUCD1, GUSB, H4C3, HAUS1, HELLS, HIVEP3, HJURP, HMCN1, HOPX, HSD17B6, IGFBP4, IGFBPL1,
IL17RB, IMPA2, INAVA, INPP4B, IRS1, IRS2, ITGB6, ITPK1-AS1, KCNK2, KIF11, KIF13B, KIF15, KIF18A, KIF18B, KIF23, KIF28P, KITLG, KLF4, KLHDC7B, KNTC1, LIG1, LINC00173, LINC01087, LIPE-AS1, LMTK3,
LNCAROD, LOC100129406, LOC100132884, LOC100133660, LOC100289026, LOC100506325, LOC100506501, LOC100506728, LOC145474, LOC149401, LOC728061, LRP8, LXN, LY6D, MAD2L1, MAFF, MALRD1, MAN1A1, MAOA, MAOB, MAP3K1, MASTL, MATN2, MCM10, MCM2,
MCM3, MCM4, MCM5, MCM6, MCM7, MED13L, MELK, MFAP2, MGP, MIR21, MIR4296, MIR4435-2HG, MIS18A, MKI67, MLLT3, MND1, MPZL2, MREG, MSTO1, MTFR2, MYBL1, MYBL2, MYO16, MYOF, N4BP3,
NCAPG, NCAPG2, NCAPH, NDC80, NDP, NECAB1, NEMP1, NFKBIZ, NLRC5, NPY1R, NPY5R, NR2C2AP, NRCAM, NRIP1, NRM, NTN4, NUAK1, NUF2, NUP107, NUP155, NUP85, NUSAP1, ODC1, OIP5, OLFM1,
ORC3, ORC6, OVOS2P, OXTR, P2RX4, PAQR4, PBK, PCDH8, PCDHB10, PCLAF, PCNA, PCP4, PDGFRL, PDZK1, PFKFB3, PHF19, PIK3R1, PIMREG, PKIB, PKMYT1, PLEKHG4, PLK4, PLOD2, PMEPA1, PNP,
POLA1, POLE2, POLQ, PPIF, PPM1E, PPM1K, PPP1R18, PRC1, PRICKLE2, PRIM1, PRIMPOL, PRSS23, PRTFDC1, PSCA, PSMB10, PSMB8, PSMC3IP, PSMD6-AS2, PSRC1, PTPRG-AS1, PXDN, QPCT, RAB31, RACGAP1, RAD51,
RAD51AP1, RASD1, RASGRP1, RBM24, RECQL4, RERG, RFC2, RFC3, RFC4, RFC5, RFTN1, RIPOR3, RMI1, RMI2, RNASEH2A, RPS16P5, RRM1, RRM2, RUMY4, SACK1D, SCUBE2, SERHL, SERHL2, SETBP1, SFN,
SGK1, SGK3, SHCBP1, SIAH2, SKA3, SLC12A8, SLC16A6, SLC22A4, SLC24A3, SLC25A19, SLC29A1, SLC35E2A, SLC39A10, SLF1, SLX4IP, SMC2, SMTN, SNAI2, SOX3, SPAG5, SPC24, SPC25, SPIN4, SRPX, ST6GAL1,
STC2, STIL, STON1, SULF1, SUSD4, SUV39H1, SUV39H2, SYNPO2, TACC3, TCF19, TDRD1, TENT2, TET2, TEX14, TFF1, TFPI2, TGFBI, THBS1, TIMP3, TIPIN, TK1, TLE2, TMEM181, TMEM254-AS1, TMEM64,
TMPO, TMPRSS4, TNFAIP8, TOLLIP-DT, TOP2A, TOPBP1, TPBG, TPX2, TRIP13, TSPAN1, TSPAN5, TTK, TUBA1B, TUBB, TUBB6, TULP4, TYMS, UBE2C, UBE2T, UHRF1, UNG, USP1, VMP1, VRK1, VTCN1,
WDHD1, WEE1, WNT2B, WWP1, ZBTB2, ZBTB9, ZNF367, ZNF703, ZWILCH, ZWINT
